Organism: Homo sapiens
Source: Harmonizome dataset Tahoe Therapeutics Tahoe 100M Perturbation Atlas
Set type: drug perturbation
Association: gene-drug perturbation associations by differential expression of gene following drug perturbation
Measurement: gene expression by RNA-seq

Increased expression (100):
PDE4D RUNX1 TPT1 DTNA MACC1 KYNU TANC2 DSCAM HSP90B1 CCNY B4GALT5 HSP90AB1 COL6A3 NALF1 MTUS1 HOOK2 DCBLD2 DPYD PBX3 H1-0 SMOC1 GPHN PHF3 P4HA1 RPL4
FHIP1A RPS13 IRS2 EIF1 PNISR PLAUR BACE2 MMP12 HP1BP3 EPB41L2 GPR75-ASB3 VOPP1 PHIP VGLL3 PTGES2 NAV2 MYH9 RPL27 RAP2B SREK1 ATP1B1 NPM1 SSBP2 LIMCH1 KRT17
LCOR PTPN14 RALGAPB TRIO ELL2 ARFIP1 EIF3A RBPJ EIF4G3 SLC2A3 IFIT1 EPN2 KRT18 CNOT2 KCMF1 HIVEP2 RPS23 HNRNPA2B1 HERC4 NKD1 DDX3X OGA RACK1 MYOF LDHA
HNRNPU SBF2 COL6A2 LIMS1 PALM2AKAP2 TOP2A INSIG2 ARL6IP1 HERC3 KLC1 SLC5A3 WDR70 ATXN1 SNX25 CALM2 RAB1A PCBP2 PJA2 DIP2C ADAMTS6 CTBP2 HNRNPH1 CRIM1 PDE3A RPL13A

Decreased expression (100):
TMSB10, VIM, CEMIP, ANXA2, RICTOR, PITPNC1, MYO1E, RPL35A, ANTXR2, PTMA, PABPC1, FN1, ATOSA, FTL, OSMR, NF1, GOLGB1, PTPN12, SRPK2, NAMPT, ZC3HAV1, LAMB3, CYRIB, SEMA3C, HNRNPC,
AGAP1, KMT2C, MCL1, MBOAT2, YWHAZ, MACF1, POTEF, EGR1, NEDD4L, JMJD1C, ZBTB20, EIF3H, RAB10, IGF2, UBAP1, USP53, ZNF638, LGALS3, LRBA, ELF3, AGO2, S100A10, MARK3, ARF1, SQSTM1,
TMOD3, PPP6R3, ADNP, CSNK1A1, BRIP1, ERO1A, EPS8, SIPA1L1, ASH1L, SDC4, GPC6, UBE2H, TBC1D8, LOC112694756, SLC38A1, GAPDH, PDIA3, RRBP1, LAMC2, RIOK3, CEACAM5, ZNF207, GSK3B, KDM7A, F3,
PPP3CA, ARHGEF12, STAU1, NRG1, BAIAP2L1, BMAL2, FOXO3, TSC22D2, UBE3A, MGAT5, MBD5, SEPTIN2, APBB2, PTPRM, CEACAM6, SEMA4B, CYP1B1, CPEB4, SYNE2, LPGAT1, ABTB2, SMAD2, YWHAB, ZNF609, RPL26

Gene set: Adagrasib_NCI-H2122
Adagrasib perturbation in NCI-H2122 cell line (Tahoe Therapeutics)
